PSMC6
Homo sapiens, CM4AI KOLF21J CRISPRi Gene Perturbation Atlas, Harmonizome

Up-regulated genes (39):
USE1, GEMIN6, LTBP3, POU2F2, BRPF1, STAC, ZNF594, SHISAL1, CNPY4, CYB5D2, EFR3B, AKT1S1, SYNGR3, GINS3, ZBTB4, BDNF, AGMO, NID1, ARHGEF40, H2AC25, METRNL, KDF1, MKKS, CUEDC1, CPEB3,
PCYT1B, KMT5C, KIF27, SECISBP2L, TERT, ZNF41, NUMBL, NME9, RAD54L, RHOJ, COG4, POU3F1, MMP24, CERS2
